Organism: Homo sapiens
Source: Harmonizome dataset LINCS L1000 CMAP CRISPR Knockout Consensus Signatures
Set type: gene perturbation
Association: gene-gene associations by differential expression of gene A following perturbation of gene B
Measurement: gene expression by L1000 assay

Increased expression (250):
CSTA, GATM, ADI1, CA2, GLOD4, ALCAM, EAPP, PI3, ZDHHC6, RPS5, FABP7, ANO10, EIF5A, WFDC2, GCA, TPM4, S100A7, CHEK2, POLE2, EPHB2, DIRAS3, CETN2, CALR, MAL, KIF5C,
RUVBL1, MT1HL1, DOK5, MT1H, TMEM45A, DCXR, CEMIP, SPINK5, PSAT1, PRDX3, SINHCAF, CFI, ABHD10, SSBP2, CASP2, RPA3, MT1G, YWHAE, SRGN, SELL, APOC2, TMOD1, LRRC17, LST1, PUF60,
BIRC5, DHCR24, GSTO1, LGALS13, MT1E, TIMM9, EIF4EBP1, MT1X, ALDH3B2, JCHAIN, DRC9, SMCO4, CRIP2, SUB1, UGT2B28, KLK8, CASP1, DDX11, RALB, GEMIN2, CIAO3, MAD2L1, DYNLT1, CLDND1, DCK,
CD200, PSMB3, MEN1, MDK, NAT1, PDE4B, SERPINB2, CHMP2B, GALNT10, CXCL12, CTNND1, OXSM, ILK, MT1F, PEX2, PLGRKT, FGGY, MAT2B, STK17A, NQO1, COMMD10, LY6D, POT1, IL1R2, DEFB1,
MRPL19, ALDH4A1, CCL20, CDC42EP4, IDH2, GUCY2C, LCN2, THY1, TTC1, DYRK4, SELENOW, ASH2L, PSMC3, EXTL2, ACADM, F12, KLK7, ICAM3, CNOT8, ALPL, SELENOP, LORICRIN, STK38L, FBL, AKR1A1,
NDP, PEX3, GPX1, MCM5, TSPAN6, SLC35A5, DLGAP5, STEAP1, VSNL1, VBP1, EREG, MBOAT2, RNASEH2A, PRODH, HBB, HAUS4, SORD, AK4, PSRC1, EIF3K, EVL, CLIP3, CALML5, TMEM14A, POLB,
DHRS2, MT2A, NUDT2, RBMX, IGFBP2, RPP40, ITM2C, CDH2, HMGB2, SCARA3, TRIM16, C1QBP, LY86, CDC123, MSLN, CLCA1, ARID4A, MYBL2, CTNNB1, MCTS1, RPS17, APEX1, TMEM176A, LSM2, OLFML3,
VPS72, SULT1B1, SOX17, FGFR1, FLOT2, TMEM38B, PSMD10, RNASET2, PADI2, PRMT5, HSPA13, SYBU, NSL1, HNRNPL, ATP5F1C, ZBTB18, AURKB, RBM3, TCEA1, H1-0, MRPS7, FHIT, LTF, SERPINB1, TMX1,
MYB, GINS2, LANCL2, VAMP5, LMNB1, KRT13, SLC25A11, HSDL2, HPF1, IDH3A, SUCLA2, MRPL39, LSM1, APOO, ALDH2, SLC4A4, TSG101, LAGE3, TFDP1, PLP1, MT3, MPP1, HACL2, SUMO3, TMEM176B,
LGALS4, ARHGAP5, RMI1, S100A9, MSMO1, MOCS2, PLEKHB1, MME, COMMD3, NIPSNAP1, ANXA2, LAPTM5, TNIP1, PRKD1, PMP2, ASF1B, RPA2, NXT2, NAV3, CASP4, HOXB7, ITIH3, STEAP1B, GLDC, RPS4Y1

Decreased expression (250):
PROM1, MAP7, APOD, NFATC3, GNAS, CHP1, BASP1, HSPA1A, TFPI2, TIMP3, LAMB1, MIR22HG, SAMD4A, NBPF10, PTK2, AMIGO2, SEMA3C, MAF, TENT5A, BTG1, TGFBR3, SLC38A1, DYNLL1, GNA11, TBX3,
BRD2, IRS2, LIMCH1, CSAD, SYNE1, NFKBIE, ACSL1, SLC26A2, FN1, PTGER4, HSPB8, XIC, AGR2, AKR1C2, GOLGA8A, NEAT1, SIK1, ADGRF5, CUX1, DEGS1, KIF5B, TOB1, IFI44L, SOBP, CHGB,
ZKSCAN1, SIDT2, CST1, PHACTR2, GEM, PKD1P1, ASPN, RFTN1, TCIM, SMAD7, NOTCH2NLA, IER5, MYLIP, CXCL13, ABHD2, PLXNA1, EPCAM, TOX3, CCNA2, PDPK1, CYP1B1, FABP4, MXRA7, ZDHHC11, ADCY9,
CEACAM6, IGF2R, NCOA3, MMP7, EIF5B, MGP, ZNF160, PXDC1, C1orf56, PEG10, NPIPA1, AMOTL2, MRPS16, P2RX5, GABARAPL1, ZC3HAV1, ZNF586, CXCL1, AKR1C1, WASL, DUSP4, ISG15, STUB1, GOLGA8H, ZBTB38,
JMJD1C, GAREM1, CYP26B1, RBPMS, NEU1, RHOBTB3, RGS16, ZMIZ1, MITF, GUSBP3, CCN2, IPO13, AHR, CLEC2B, CTSK, CHRDL1, SETD5, KRT19, MKNK2, DKK1, TGM2, RASA4, RPRD2, ZSWIM8, NUAK1,
INPP4B, ZCCHC2, GPX3, ABCG1, MICAL2, DAB2, SGK1, WFDC1, TESC, ZNF281, GALNT14, ZNF83, PLPP1, SPOCK1, MBL2, SLC20A1, RRAGC, MYLK, CTSD, ZNF721, CDV3, GALC, NOTCH1, PTK2B, SERPINI1,
ECM1, TATDN2, CEP350, RBPJ, G0S2, ARAP2, CAMKK2, PTCH1, PARP8, RETREG2, TSC22D2, SFRP1, FNDC3B, QPCT, TIMP1, CCL19, PLAAT3, TXLNA, ZBTB10, ABCC3, PLIN2, ENPP1, SPATA20, PICALM, TMCC1,
SOX4, FBXW12, REXO2, VEGFA, LITAF, HIRA, EFHD1, MTCL1, NFIB, CXCL14, ADCY1, NPR3, CXCL10, SMARCC2, PTGIS, DOCK9, SMURF2, CTSA, ADAM8, YBX3, VCL, CERT1, UBR2, CCNG2, GSN,
CCL8, RSAD2, MYH11, RBBP6, TGOLN2, ATP2A2, TPP1, LAMA5, ANKRD11, KLF13, GULP1, FKBP11, HECTD4, HMBOX1, ZNF91, UGDH, NCOR2, TAP1, THBS4, ADH1B, THBS1, SQSTM1, DUSP7, BRD4, AKAP1,
RIN2, ITM2B, SLC75A1, CPM, SETD6, MAN1C1, SAR1A, GSE1, EPB41L3, AMPD3, CRISP3, MNT, DPT, PRRC2C, KLHL21, OSBPL10, RNASE1, SLC24A3, CXCL8, AKAP8, MYBL1, SPAG9, PAX5, BMP2, STK25

Gene set: GPR18
G protein-coupled receptor 18 (NCBI Entrez Gene Database, 2841)
Link: https://ncbi.nlm.nih.gov/gene/2841
